Organism: Homo sapiens
Source: Enrichr library LINCS L1000 Chem Pert
Set type: genes differentially expressed after treatment with a drug or compound
Resource: https://clue.io/

Up-regulated or higher (33):
- CDC42 (cell division cycle 42)
- CENPE (centromere protein E)
- TBC1D31 (TBC1 domain family member 31)
- ENPP4 (ectonucleotide pyrophosphatase/phosphodiesterase 4)
- PBK (PDZ binding kinase)
- DLGAP5 (DLG associated protein 5)
- PIMREG (PICALM interacting mitotic regulator)
- GAL (galanin and GMAP prepropeptide)
- KIF20A (kinesin family member 20A)
- UBE2S (ubiquitin conjugating enzyme E2 S)
- H2BC12 (H2B clustered histone 12)
- NLRP2 (NLR family pyrin domain containing 2)
- TOR1A (torsin family 1 member A)
- IGHM (immunoglobulin heavy constant mu)
- H2BC5 (H2B clustered histone 5)
- ZNF589 (zinc finger protein 589)
- ROBO1 (roundabout guidance receptor 1)
- CAV1 (caveolin 1)
- PKP2 (plakophilin 2)
- PCDH9 (protocadherin 9)
- TP53I3 (tumor protein p53 inducible protein 3)
- H2BC12L (H2B clustered histone 12 like)
- NPTX2 (neuronal pentraxin 2)
- TMSB15A (thymosin beta 15A)
- GJA1 (gap junction protein alpha 1)
- BEX3 (brain expressed X-linked 3)
- PLK1 (polo like kinase 1)
- CXCL12 (C-X-C motif chemokine ligand 12)
- HMMR (hyaluronan mediated motility receptor)
- EMP3 (epithelial membrane protein 3 (MAM blood group))
- CA2 (carbonic anhydrase 2)
- IGKV1-5 (immunoglobulin kappa variable 1-5)
- EEF1A2 (eukaryotic translation elongation factor 1 alpha 2)

Down-regulated or lower (30):
- ACSL5 (acyl-CoA synthetase long chain family member 5)
- AQP3 (aquaporin 3 (Gill blood group))
- ASPN (asporin)
- CCL2 (C-C motif chemokine ligand 2)
- CEACAM5 (CEA cell adhesion molecule 5)
- CEMIP (cell migration inducing hyaluronidase 1)
- CLU (clusterin)
- COL10A1 (collagen type X alpha 1 chain)
- DENND2D (DENN domain containing 2D)
- FZD7 (frizzled class receptor 7)
- GNAS (GNAS complex locus)
- HOPX (HOP homeobox)
- HSPH1 (heat shock protein family H (Hsp110) member 1)
- IFI16 (interferon gamma inducible protein 16)
- IL6 (interleukin 6)
- LAMB1 (laminin subunit beta 1)
- LGALS3BP (galectin 3 binding protein)
- LGR5 (leucine rich repeat containing G protein-coupled receptor 5)
- MAGEA6 (MAGE family member A6)
- NAMPT (nicotinamide phosphoribosyltransferase)
- NEBL (nebulette)
- PLAAT4 (phospholipase A and acyltransferase 4)
- PPA1 (inorganic pyrophosphatase 1)
- PRKCD (protein kinase C delta)
- SLC2A10 (solute carrier family 2 member 10)
- SPARC (secreted protein acidic and cysteine rich)
- SPP1 (secreted phosphoprotein 1)
- TNFRSF11B (TNF receptor superfamily member 11b)
- UCP2 (uncoupling protein 2)
- VTCN1 (V-set domain containing T cell activation inhibitor 1)

Set: LJP005 SKBR3 24H-XMD16-144-0.37
